Dicer1 KO mouse GSE35844 sample 610
Mus musculus, Enrichr library Gene Perturbations from GEO

Study: GSE35844
Set type: genes differentially expressed after knockdown, knockout, mutation or overexpression of the named gene
Resource: http://www.ncbi.nlm.nih.gov/geo/

Up-regulated or higher (239):
Gm5805, Ngp, Eif3f, Gm8225, Akr1b1, Eef1b2, Snhg6, Rpl18, Rplp1, Ncf4, Rpl19, Bccip, Gm9790, Snord47, Rpl26, Rps3a1, Cops9, Cd52, Nnt, Rps15a, Rpl23, LOC100048552, Srsf5, Psenen, Eif2s3x,
Rplp0, Hspa8, Dcaf13, Atp5mf, Rpl27a, Ms4a3, GM3601, Rgs2, Abracl, Rpl13, Rpl34, Hnrnpa1, Rpl8, 2410006H16Rik, Rpl10a, Gm10268, H1f2, Ndufc1, Erdr1x, Atp5mc3, Pisd-ps1, Bex6, Snrpe, Gtf3a, LOC100503055,
Pomp, Rpl14-ps1, Cox7a2l, Rps15, Mtmr9, Dusp6, Rbm3, Saraf, Emg1, 1110038B12Rik, Nop10, Rps27a, Ndufa2, Rwdd4a, Rpl22l1, Rps7, Smim14, Rps2, Dmac1, Psma7, Tmem14c, Gm6788, Rpl7a, H2ac23, Cox4i1,
Nme2, Rpl3, Naa38, Sem1, Rpl17-ps9, Rpl27, Rpl22, BC035044, Cxcr4, Rpl37a, Oxct1, Gm16374, Ghitm, Malat1, Bud31, Rps27l, Gmfg, F13a1, Selenoh, Rpl36, Romo1, LOC100044627, Egr1, Ptma, Phf5a,
Nap1l4, Slpi, Rpsa, Eif1b, Rpl23a, Rpl7, Tceal9, Snapc1, Fos, BC094435, Polr1d, Tfdp1, Hsp90ab1, Nkg7, Rpl35, Ssr3, Slirp, Rpl35a, Snrnp40, Cnih1, Jun, Slfnlnc, Tomm5, Crip1, Rnf217,
Rpl31-ps12, Pfdn6, Rplp2, Cetn3, Rpl11, Ifi209, H2ax, Gm10269, Dnajc9, Tbca, Rps18-ps6, Ccnl1, Syce2, Pnp2, Lsm5, Ppp1ca, Dusp1, Rps17, H2bc13, Plac8, Snrpd2, Cks2, Nudcd2, Ptp4a2, Ms4a6c,
Hspa1b, Park7, Dpy30, Fbl, Bag1, Nhp2, Eif5a, Nap1l1, Rps28, Jund, Fcer1a, Rps23, Rps16-ps2, Rpl13a, Rps27rt, Sf3b6, Poglut2, Rpl36al, Rpl36a, Ndufb10, Tomm6, Clk1, Rgs10, LOC630855, Rps24, Rps29,
Xlr4c, Sec61b, Snrpg, Gm12191, Rpl38, Arid1b, Ugdh, Ndufb5, Ndufb11, Xist, Rpl21, Hint1, Sec61g, Ahcy, LOC100045848, Snhg1, 4930519L02Rik, Tfpi, Pebp1, Gng10, Birc5, Ctbp1, Rpl37rt, Snhg8, Gm10709,
Gm12508, Fau, Ndufb3, Eif4a2, Rpl41, Hmgn1, Vcp, Mki67, Gtf2a2, Rpl4, Gm5643, Rps26, Rpl28, Rpl12, Rps20, Srp9, Ivns1abp, Rps14, Gm3579, Srrm2, Naca, Mapkapk3, Rps21, Rack1, Rpl14,
Ctss, Zfp36l2, Rps10, Eif1, Bloc1s2, S100a9, Cks1b, Rps5, Gas5, Npm1, Lamtor5, Cox7a2, Rfc5

Down-regulated or lower (361):
1110059G10Rik, 1200015M12Rik, 2310007O11Rik, Acat1, Acot9, Actb, Actg1, Actr3, Adam10, Adam9, Adgrg3, Agps, Aifm1, Alas1, Aldh9a1, Alox5ap, Anxa1, Ap3s1, Apex1, App, Arhgdib, Asah1, Atp1b3, Atp5f1a, Atp5f1b,
Atp5f1c, Atp5pb, Atp6ap2, Atp6v0c, Atp8b4, B2m, B4galt6, Bach1, BC005537, Bcap29, Bcap31, Bmp2k, Bpnt2, C1qbp, C78339, Calm1, Calm2, Calr, Capza1, Capza2, Carnmt1, Casd1, Casp8ap2, Cat, Cbfb,
Ccne2, Ccng1, Ccni, Cct2, Cct3, Cct6a, Cct7, Ccz1, Cd164, Cd47, Cd69, Cdc50a, Cdt1, Cep15, Cfl2, Cggbp1, Chchd2, Chchd4, Clec7a, Clta, Cnep1r1, Cnn2, Cnot6, Cnot7, Cpa3,
Creg1, Csf1r, Cstf2t, Ctnnb1, Ctsc, Ctsg, Ctsh, Cyba, Cyc1, Cyfip1, D17H6S56E-5, Ddx39a, Ddx3x, Ddx3y, Ddx5, Degs1, Dek, Dennd11, Dhx15, Dipk1a, Dnajb9, Dpysl2, Dstn, Dynlt3, Ear12,
Ect2, Eef1g, Eif2s1, Eif3e, Eif3g, Eif3j1, Eif4g2, Elovl5, Emb, Emc2, Emilin2, Evi5, Fam120a, Fam3c, Fam98b, Fcgr2b, Fcgr3, Fh1, Fkbp1a, Fndc3a, Fndc3b, Fnip1, Fth1, Fubp3, Gatm,
Gbp3, Gbp7, Gdi2, Gdpd3, Gfi1, Gm13430, Gm19579, GM20253, Gm2710, Gm3150, Gm7334, Gm8203, Gmnn, Gng5, Gpi1, Gpx1, Grn, Gxylt1, Gyg1, H2-K1, H2-Q7, H2-T23, Hacd2, Hadhb, Hba-a2,
Hexb, Hhex, Hmga2, Hmgcs1, Hmgn2-ps1, Hmox2, Hnrnpa0, Hnrnpa2b1, Hnrnph2, Hnrnpk, Hnrnpll, Hnrnpr, Hoxa9, Hp, Hp1bp3, Hsd11b1, Hsp90aa1, Hsp90b1, Hspa5, Hspa9, Hspd1, Idh1, Ifi202b, Ifi204, Ifi211,
Ifi30, Ifitm1, Ifitm3, Igf2bp3, Itgav, Itgb2, Itm2b, Itpripl2, Kat2b, Kdelr2, Khdrbs1, Klhl9, Kpna2, Lamp2, Lbr, Lcor, Ldhb, Lgals1, Lgals3, LOC100503721, LOC100504949, Lonrf1, Lpgat1, Lrrfip1, Lrwd1,
Lta4h, Luc7l3, Ly6c1, Lyz1, Lyz2, Magt1, Man2a1, Manf, Map3k5, Mapre2, Mcm4, Mcpt8, Mdh2, Metap2, Mex3c, Mgst2, Milr1, Mknk2, Mndal, Mob4, Mgat2, Morf4l1, Morf4l1-ps1, Mpeg1, Mpo,
Mrpl39, Mrps22, Mtpn, Myb, Myl12a, Mylip, Naa50, Nab1, Ncf1, Ndufa13, Nptn, Oas1a, Olr1, Osbpl8, P4hb, Paip1, Pbk, Pcbp1, Pcnp, Pdcd10, Pdcd4, Pde3b, Pdhb, Pdia3, Pgam1,
Pgd, Pgk1, Pgrmc1, Pim1, Pla2g4a, Plp2, Ppib, Ppid, Ppp1cc, Ppp2ca, Prdx1, Prg2, Prom1, Psmc2, Psmc6, Psmd12, Ptges3, Ptgr1, Pttg1, Purb, Pxylp1, Pygl, Rab11a, Rab14, Rab2a,
Rab5a, Rab8b, Rab9, Rad21, Ran, Rbbp7, Rbm7, Rbms1, Retreg1, Rgcc, Rheb, Rnaset2a, Rpl15, Rpn1, Rps6, Rps6ka3, Rrm2, Sar1b, Sarnp, Sdcbp, Sec23a, Sec24a, Selenop, Sell, Sephs2,
Serpinb1a, Serpine2, Sfr1, Sgms2, Sh3bgrl, Shisa5, SIGLEC5, Skp1, Gda, Slc25a3, Slc39a1, Smad4, Smc4, Smpdl3a, Snx5, Spcs2, Spcs3, Srgn, Srsf3, Stap1, Stt3a, Suclg1, Sypl1, Tab2, Taf9-ps,
Tcp1, Tent5a, Tex2, Tkt, Tm9sf2, Tmed5, Tmem123, Tmem165, Tmem170b, Tmem176b, Tmx1, Tmx4, Tnrc6a, Tpm4, Trap1, Ttc13, Twf1, Uba2, Ubc, Ube2a, Ube2e1, Uqcrc2, Uxs1, Vamp3, Vbp1,
Vdac2, Vdac3, Vim, Vps4b, Wtap, Xpc, Ywhah, Ywhaq, Zbtb18, Zfp217, Zfp367
